dinoprostone
Homo sapiens, DSigDB

Evidence: expression signature from Connectivity Map microarrays

Down in PC3 cells (3):
NPY1R, PRR16, CCN2

Up in PC3 cells (52):
- PPP3R1 (protein phosphatase 3 regulatory subunit B, alpha)
- EPAS1 (endothelial PAS domain protein 1)
- OAS1 (2'-5'-oligoadenylate synthetase 1)
- SERPINB3 (serpin family B member 3)
- LMNB1 (lamin B1)
- PLA2G4A (phospholipase A2 group IVA)
- PIP5K1A (phosphatidylinositol-4-phosphate 5-kinase type 1 alpha)
- ARL14 (ARF like GTPase 14)
- CTSZ (cathepsin Z)
- SMOX (spermine oxidase)
- SLC7A5 (solute carrier family 7 member 5)
- CSTF2T (cleavage stimulation factor subunit 2 tau variant)
- PTGES (prostaglandin E synthase)
- PFDN6 (prefoldin subunit 6)
- PLIN2 (perilipin 2)
- AP1S1 (adaptor related protein complex 1 subunit sigma 1)
- DMBT1 (deleted in malignant brain tumors 1)
- CD24 (CD24 molecule)
- C5 (complement C5)
- PTGS2 (prostaglandin-endoperoxide synthase 2)
- ISG20 (interferon stimulated exonuclease gene 20)
- TGFB2 (transforming growth factor beta 2)
- ATM (ATM serine/threonine kinase)
- ANGPTL4 (angiopoietin like 4)
- CCNA1 (cyclin A1)
- GPRC5A (G protein-coupled receptor class C group 5 member A)
- HIRA (histone cell cycle regulator)
- RCC1 (regulator of chromosome condensation 1)
- STC1 (stanniocalcin 1)
- CREM (cAMP responsive element modulator)
- TFF1 (trefoil factor 1)
- APH1A (aph-1A gamma-secretase subunit)
- CEMIP (cell migration inducing hyaluronidase 1)
- CSGALNACT1 (chondroitin sulfate N-acetylgalactosaminyltransferase 1)
- PTHLH (parathyroid hormone like hormone)
- IL33R (interleukin 33 receptor)
- BAX (BCL2 associated X, apoptosis regulator)
- SLC39A7 (solute carrier family 39 member 7)
- OASL (2'-5'-oligoadenylate synthetase like)
- FA2H (fatty acid 2-hydroxylase)
- MAP7 (microtubule associated protein 7)
- S100P (S100 calcium binding protein P)
- COG5 (component of oligomeric golgi complex 5)
- DUSP1 (dual specificity phosphatase 1)
- CD55 (CD55 molecule (Cromer blood group))
- PITPNC1 (phosphatidylinositol transfer protein cytoplasmic 1)
- TBL1X (transducin beta like 1 X-linked)
- CTH (cystathionine gamma-lyase)
- AKAP12 (A-kinase anchoring protein 12)
- AQP3 (aquaporin 3 (Gill blood group))
- FABP4 (fatty acid binding protein 4)
- AVPI1 (arginine vasopressin induced 1)
